Organism: Homo sapiens
Source: Harmonizome dataset LINCS L1000 CMAP CRISPR Knockout Consensus Signatures
Set type: gene perturbation
Association: gene-gene associations by differential expression of gene A following perturbation of gene B
Measurement: gene expression by L1000 assay

Increased expression (250):
POSTN, BST2, ADAM10, PXDN, FGG, ISG15, HPGD, MYBPC1, THBS2, SCGB2A1, MX1, SPINK1, ALB, ASPN, IFI27, WT1, FGB, TRIM22, FNDC3B, VCAN, ZNF281, DDX21, PIEZO2, HACD3, TDO2,
KRT7, ETNPPL, SLC16A1, CA2, ME2, MX2, CX3CR1, DIO1, MFAP5, GPR37, SCPEP1, KLF6, IGF1, DSP, KRT19, EIF5B, C9, TFDP1, HLA-B, MXRA5, IFIT1, IRS2, DIPK1A, CRP, EHHADH,
NCOA3, FABP4, CES1, RBMS1, COL5A1, IFNGR1, CSNK1E, XAF1, SCGB1D2, EFHD1, CPB2, OAS3, GBA1LP, MYO1B, MPPED2, ZBTB35, PAPSS2, KRT18, TNNC1, IFI44L, CYP2C8, CTSH, PEG3, GABRP, ITGA6,
EPCAM, WEE1, NT5E, OAS2, ALDH1A3, OXTR, OAS1, PNMA2, HNMT, ACVR1B, CLDN8, XIC, CTSZ, GTF2H2B, HSD17B2, PRNP, HSPD1, NID1, MMP11, CLIC5, EMX2, HSD17B6, RBM47, SLC1A1, DTX4,
B3GNT2, TSPAN3, EEF1A2, GDF15, TAGLN, CDC20, TAOK3, ADAMTS5, TAF1D, IRF7, LRRFIP1, LY6E, FGA, CFHR4, SPEN, SGPP1, SLC39A14, RDX, RBM39, PAH, IRS1, RNF128, EIF6, DMTF1, AFM,
ZNF638, LGALS3BP, FGF9, KMT2A, ZNF654, COL10A1, UGT2B4, SOX11, ALDH1A2, KRT8, PPIG, TM4SF4, DAPK1, AHNAK, SFRP4, PON3, MARCKSL1, ARHGAP32, DKK1, APOH, FRS2, F9, ORM1, MYL2, EMC2,
APCS, VTN, ZMYND11, CEL, S100A10, SRSF1, PON1, COL4A3, SLC2A10, AKR1C4, MARCHF7, CCNG1, FAM169A, CP, IPO7, ADH1A, GAB2, ANKRD10, ERBB3, RBM26, GOLM1, EIF3E, SAMD9, SERPINA5, TRAM1,
DUSP1, RUFY3, ZNF195, UBE2A, GRB14, ADH1B, CD14, FDX1, RXYLT1, ANO1, TSPAN6, DPYS, MSANTD2, GRAMD2B, ADAM12, RASSF2, MAFB, THBS1, YBX3, SERPINC1, ISG20, EXOC5, ABCA8, TPD52, FZD6,
FOXO1, REV3L, SREK1, ACAT1, IFIH1, MAN2A1, GNA13, ARHGAP12, ZNF268, HSPA2, HACD1, IGFBP1, TMEFF1, AZGP1, PWP1, SULT1A1, PRPF40A, CSNK1A1, N4BP2L2, PLPP1, CNDP2, ANKRD11, ABAT, PLAAT3, BAZ2B,
TOP1, ACSL5, RSAD2, MT1E, MTMR11, INSR, FMO3, PDE8B, IGF2BP3, ALCAM, HERC6, INHBA, MGAT4B, MSL1, KCTD12, GABPB1, CD93, ADM, SMAD4, SLC6A1, IER3, MYOT, TIMP1, PTHLH, RIDA

Decreased expression (249):
OLFM4, JCHAIN, LCN2, CPA3, REG1A, NIBAN1, DLK1, ITGAE, ADIRF, HOPX, ACP5, NNMT, CCNB2, DACH1, H2BC12, S100A2, KRT14, TENT5C, CTNNAL1, IGFBP2, SLC25A46, STC1, KLK11, MXRA7, CD320,
PKIG, NMU, BLTP2, ACP3, SLC25A14, REG1B, TPSAB1, RASGRP1, DEFA6, IL7R, SLC44A4, COG2, TBX3, NBL1, SNX6, COXFA4, LCK, IL13RA2, SRGN, DEGS1, PITPNC1, TARP, TFF3, CDKN2C, GZMK,
S100A8, TRIM29, UFD1, TGFBI, POLB, GNG11, REG3A, SPINK4, UBB, DMBT1, EFNB2, CLCA1, MMP1, GJA1, CPB1, ID1, CTSW, DHDDS, CD3D, NTRK2, TCEAL1, GPNMB, NFE2L2, PRUNE2, DEFA5,
KLHL21, STEAP1, COL2A1, CD6, CHMP4A, MYCL, MMP9, PRF1, BPGM, NMRK1, EOLA2, RNF167, BASP1, LRBA, KLHDC10, NPTX2, PIGR, AKR7A2, CXCL1, PLA2G2A, GLRX2, PTGDS, RAE1, DRC9, IFT20,
JAG1, UTP14A, RPA3, OXCT1, LYRM1, WFDC1, PCSK1, KLK12, PPP2R3C, LGR5, QSOX1, PRSS3, TUBB2A, RNF19B, TSPAN4, SPCS3, SNCAIP, CBX7, PTN, PCP4, ENC1, FOXF1, IL2RB, SMS, MYO1D,
CD7, IGFBP5, NPRL2, EFHD2, TMEM14B, ZBTB18, G3BP1, EOLA1, PRPF4, HLA-DQA1, CSTA, SERPINE2, XCL1, BAMBI, A2M, GSTO1, PPIE, COL1A2, NUDT4, IDO1, FGF13, MS4A1, GMDS, CD2, ITM2A,
LYZ, CCL15, ATP8A1, NCALD, PIP5K1C, G3BP2, CST7, MYCBP, PRR5, CEACAM5, CXCL14, CD209, FLOT2, SFN, POLE3, PIN1, TRAF5, FBLN1, BMP5, PDGFD, HLA-DMB, MARCHF8, BCL11A, SPAG5, CD27,
UNC13B, TM9SF3, ARG2, PCOLCE2, POLR2D, GPX3, DCTN3, POLR1D, H2AZ1, SERPINB6, SST, LSM6, PDZK1IP1, SUSD4, PTPRCAP, SLC5A1, MMP12, KHDRBS3, ENOPH1, ARMCX2, FAM131A, ZNF329, DUOX2, IKBKE, XYLT1,
MAP7, ELOVL5, HS2ST1, PKIA, PLA2G12A, C2CD2, NTS, ERAL1, TRAPPC2L, MSMO1, NCKAP1, ELOVL6, SUSD6, CCL2, MGST3, MAZ, PDLIM4, CRELD2, ALAS2, STX8, DNAJC15, LGALS3, SEMA3F, PSMD3, SOCS3,
FKBP3, PDE4D, BTN3A1, CIDEA, MCUR1, IFT122, MTMR1, RPS4Y1, NARF, GET3, WWOX, AHSP, BMP2K, MGAM, WLS, MMP10, MIOS, RGS3, KAZN, NDUFB2, REPIN1, TNFRSF14, CCND2, DNAJC12

Gene set: EPHB6
EPH receptor B6. This gene encodes a member of a family of transmembrane proteins that function as receptors for ephrin-B family proteins. Unlike other members of this family, the encoded protein does not contain a functional kinase domain. Activity of this protein can influence cell adhesion and migration. Expression of this gene is downregulated during tumor progression, suggesting that the protein may suppress tumor invasion and metastasis. Alternative splicing results in multiple transcript variants. [provided by RefSeq, Jul 2013] (NCBI Entrez Gene Database, 2051)
Link: https://ncbi.nlm.nih.gov/gene/2051
